Gene set: Genes Up-Regulated In Expression In SA01 Vs VUB03 hESCs GSE7179
Species: Homo sapiens
Database: Enrichr library HDSigDB Human 2021
Study: GSE7179
Set type: gene signatures collected for Huntington's disease research
Resource: https://www.hdinhd.org/

Genes (144):
ANKLE1, MRM3, AGAP1, SHANK2, RBMS3, TTC14, NR2F2, MEIS1, PCYOX1, ZNF605, HEATR1, HILPDA, ZNF878, PDK2, CHCHD2P9, DDB2, FUT8, UTY, HLA-DRB4, CHST11, QARS1, ITPR1, TSPYL5, HNRNPU, XPR1,
RPL31, WDR17, PIH1D1, CAMK1D, ALDOA, HLA-DRB5, TOB1, EBF1, ABCB6, ELP5, ACP6, YEATS2, RLF, NUCKS1, KDM5D, ENO3, SLC16A3, ZNF248, MBD4, DOK5, RGMB, CRYBB2, KCTD12, SLC25A36, HK2,
ZGRF1, HLA-DRB3, NLRP2, THNSL1, ADGRL3, EGLN3, SNAPC3, CPT1C, PSME2, SRGAP2, TANC2, INSIG2, GRK5, MACROH2A1, RBM46, BRWD3, FOXN3, MLLT3, PKIB, EIF5A, GSTT1, USP9Y, CADM1, PPP1R9A, TRIM61,
SPAG4, ZNF280D, RIPK4, NEK11, NLGN4X, DDX3Y, NARF, COL11A1, WDR27, STRN, PPFIA4, YBEY, RBMS1, EIF5AL1, GBE1, CXCL14, TMEM100, PFKFB4, EIF1AY, FAM117B, KLF3, PSMD5, SEMA3F, PREP, HLA-DRB1,
TMED7, NR1I2, FAM13A, KDM3A, FRMD4A, CHCHD2, ITGB1BP1, TMEM45A, CUTALP, VWDE, MIX23, SERPINI1, TICAM2, SLC1A6, TMED7-TICAM2, DDX17, SLC36A1, EIF1AX, NFAT5, CADM2, PTTG1IP, NLGN4Y, RBM25, ANKRD37, BEND5,
TFPI, NR2F1, BNIP3L, ADA, SRY, TGFBR3, SLC2A1, ZNF354C, NLRP7, GATAD2B, ZBTB20, NOVA1, BTG1, PAFAH1B1, FTH1, DPF2, PSPH, TRIM9, RPS4X
